CPC006 A375 6H-ag14361-25.0
Homo sapiens, Enrichr library LINCS L1000 Chem Pert

Set type: genes differentially expressed after treatment with a drug or compound
Resource: https://clue.io/

Up-regulated or higher (29):
- AHCYL2 (adenosylhomocysteinase like 2)
- AKR1B1 (aldo-keto reductase family 1 member B)
- ALPK1 (alpha kinase 1)
- AMDHD2 (amidohydrolase domain containing 2)
- APAF1 (apoptotic peptidase activating factor 1)
- APOE (apolipoprotein E)
- ARFGAP1 (ARF GTPase activating protein 1)
- ATP5F1D (ATP synthase F1 subunit delta)
- BHLHE40 (basic helix-loop-helix family member e40)
- CALY (calcyon neuron specific vesicular protein)
- CHMP4A (charged multivesicular body protein 4A)
- DDB2 (damage specific DNA binding protein 2)
- E2F1 (E2F transcription factor 1)
- GAPDH (glyceraldehyde-3-phosphate dehydrogenase)
- GGCX (gamma-glutamyl carboxylase)
- GYS1 (glycogen synthase 1)
- HUNK (hormonally up-regulated Neu-associated kinase)
- ICAM1 (intercellular adhesion molecule 1)
- IFT81 (intraflagellar transport 81)
- KIF22 (kinesin family member 22)
- LAMB4 (laminin subunit beta 4)
- RAC2 (Rac family small GTPase 2)
- SHB (SH2 domain containing adaptor protein B)
- SMNDC1 (survival motor neuron domain containing 1)
- SUGCT (succinyl-CoA:glutarate-CoA transferase)
- TCERG1 (transcription elongation regulator 1)
- TMCO1 (transmembrane and coiled-coil domains 1)
- WASHC3 (WASH complex subunit 3)
- ZNF91 (zinc finger protein 91)

Down-regulated or lower (29):
- AICDA (activation induced cytidine deaminase)
- ALDH9A1 (aldehyde dehydrogenase 9 family member A1)
- ALDOA (aldolase, fructose-bisphosphate A)
- APOBEC3G (apolipoprotein B mRNA editing enzyme catalytic subunit 3G)
- ARSL (arylsulfatase L)
- BABAM2 (BRISC and BRCA1 A complex member 2)
- BCAM (basal cell adhesion molecule (Lutheran blood group))
- BLOC1S1 (biogenesis of lysosomal organelles complex 1 subunit 1)
- CCNC (cyclin C)
- CHIC2 (cysteine rich hydrophobic domain 2)
- DMAC2L (distal membrane arm assembly component 2 like)
- DUSP1 (dual specificity phosphatase 1)
- EDA (ectodysplasin A)
- FLOT1 (flotillin 1)
- HESX1 (HESX homeobox 1)
- HSPH1 (heat shock protein family H (Hsp110) member 1)
- IL13RA1 (interleukin 13 receptor subunit alpha 1)
- IPO13 (importin 13)
- KRT10 (keratin 10)
- MELK (maternal embryonic leucine zipper kinase)
- PCM1 (pericentriolar material 1)
- PRG4 (proteoglycan 4)
- PSMA7 (proteasome 20S subunit alpha 7)
- SEC61A2 (SEC61 translocon subunit alpha 2)
- STAT5B (signal transducer and activator of transcription 5B)
- TWF2 (twinfilin actin binding protein 2)
- USP1 (ubiquitin specific peptidase 1)
- USP6NL (USP6 N-terminal like)
- ZNF586 (zinc finger protein 586)
